Organism: Rattus norvegicus
Source: Enrichr library TG GATES 2020
Set type: genes differentially expressed in rat or human cells and tissues after a compound
Resource: https://toxico.nibiohn.go.jp/english/

Genes (50):
GM4961, Ctdspl, Retsat, Pltp, Gas6, Ppp2r2b, LOC100911033, Gstt1, Tbl1x, Acvr1, Gpr37, Phospho1, Fam149a, Fgfr2, Slc7a7, Ugcg, Zfp770, B4galt5, Fam89a, Znrf1, RT1-Ba, Tmem164, Fgf1, MCHM2, Pfkfb1,
Mfap3, Cdkl4, Slc13a3, Shank2, Chmp4c, Pcsk5, Il33, Cyp17a1, Ifit2, Cmc1, Serpina7, Afmid, L3hypdh, Tomt, Pik3ap1, Pla2g12a, Eif3a, Mcm6, Aox1, Arl11, Hspb1, Mturn, LOC100910558, Fzr1, Dscc1

Gene set: 9hr sulpiride
